Organism: Homo sapiens
Source: Enrichr library L1000 Kinase and GPCR Perturbations
Set type: genes differentially expressed after knockdown, knockout, mutation or overexpression of the named gene
Resource: https://clue.io/

Up-regulated or higher (300):
C3orf18, FAM114A2, MIR600HG, SEMA6A, BMP3, SUGP1, RIC8B, CSNK1G1, DEF6, CDHR5, URB1, CCDC93, ORC3, MYL5, LOC729164, KCNE2, STXBP1, NEK11, TAT, CMA1, FGF21, B9D1, MRGBP, TEX13A, DDX60,
HNRNPA3P1, EPB41L4A, MAP7D3, ITSN1, RBM5, NHERF1, TBC1D30, IFT74, MAGEA10, ATMIN, MKRN2, ENDOU, SNTG2, ZCCHC14, NEUROG1, BAX, STN1, SEMA4F, TAF9B, KRT19P2, STMN3, LOC79015, MARCHF8, PARVA, DCTN2,
DLX6, RALGAPB, HMG20B, TTLL1, TCTN3, POU2F2, C5orf22, DDX31, GP6, NFKB2, RWDD2A, H4C7, NOD1, GRK1, VCPIP1, SUZ12P1, KRT35, TRPC4AP, TAF6, CCSER2, ZNF778, LUZP2, ZNF506, NR2C1, RGS9,
TH, SPTBN5, RBM22, MED16, TMEM267, HOMER2, DUX4L8, FAM182A, MVD, ELP3, ESRP2, HIF1AN, VPS41, OPRL1, ANO3, H3C6, PVALB, TACC1, UNC5C, EIF5B, CRHR1, REG1CP, MCMBP, ZNF507, CBLB,
SCYL3, PAOX, CCHCR1, KRT85, PDIA2, PEX3, POLR2A, IQCK, G6PC1, INSIG1, SMG1, CD8B, PCTP, FDFT1, RIOK2, TJP3, CDK5RAP1, PSKH1, FBXL8, SLCO1A2, ATP8B2, ARHGEF10L, MAP3K6, ARHGEF17, TEAD3,
PPP2R5B, SH2D3C, FDPS, FAM182B, MTNR1B, QRICH1, PTK6, RC3H2, TRAPPC2L, FKBP9, XRCC6, AMOTL2, FANCA, RRP12, CCL27, CDCA4, TSC22D2, H4C2, BIN3-IT1, GGCX, SMO, NEU2, UBFD1, HSD3B1, B3GALT4,
PIEZO2, ANKRD6, LILRP2, EVC, CHRNA10, RBPMS, TCF20, TSPAN12, NXPH4, BIRC3, CHST5, MSL3, ILF2, ABCA7, SLIT3, GNAT1, AP2B1, WHR1, CLCN5, NACA2, MRPL28, POU3F3, RIT1, DDIT4, BMP10,
RARA, BTN3A2, WDR5B, MECOM, DSCR4, MICB, AFF3, AKAP17A, LAIR1, PHF20, TERF1, SLC24A1, CEP152, PARPBP, DPY19L4, SNAI2, TRAPPC6A, NME5, DKKL1, RAD9A, ACHE, LAIR2, POLR1B, UCHL1, LOC339290,
URI1, KAT2A, CMAHP, PASK, ANKMY1, DNAI7, AAK1, SNAPC2, RAI1, SEPTIN2, CCR7, INSIG2, VGLL3, BCAT2, ZSCAN9, ZMYM3, POFUT2, NGFR, GRIN2B, SERPINB10, DIDO1, REST, KCND1, CALCA, RRS1,
ALX3, PARP3, OAT, HYAL2, LMBR1L, DAB1, ACTL7B, KLHL35, LARP7, DOK1, RASAL2, PAK6, KIR2DL2, INPP4A, VCX2, EMSY, SEMA3D, LSG1, POLG, TUBGCP2, PODNL1, TMEM238L, LAP3, APPL2, SLC2A11,
BEAN1, ZKSCAN5, NALF2, GPR45, CYP19A1, SHMT1, LINC00474, PPIP5K1, SHH, SRGAP2, CRIP1, BAK1, TM4SF5, KRT33A, TRMT1L, PCNX1, XPO6, GNB5, ZNF205-AS1, C9orf78, RIGI, RGS14, BTN3A1, LOC155060, CTAGE1,
PPP2R2D, MIA, ZNF33B, HUWE1, LOC100130741, CIRSR, H4C8, PLCG1, YWHAB, NELFE, SLC1A5, ADAM2, DHX58, CAMKK2, FKSG49, IFNA21, TPP2, SOCS3, HS3ST1, ZNF335, TNFRSF14, PGK2, PRF1, CPT1A, PAK4

Down-regulated or lower (300):
PTPRE, TSSK2, SEMA4A, CCDC9, LSAMP, HOXB8, AOAH, WDHD1, CCDC82, DHX34, PSMD3, SLC6A6, LINC01711, RPS27, ZMYM6, KHDRBS2, DCAF11, HTR1D, SEC14L2, HS2ST1, FHL3, KAT5, EXTL1, PRPH2, MEST,
MASP1, MLX, GALR3, TNFRSF21, RCC1L, MZT2A, PHKG1, SIGLEC7, RPL24, BFSP1, GIP, CYP3A43, DUSP13B, HUS1, ITGB4, RRP1, ZNF365, CD58, PDX1, KYAT1, ZBTB7C, HAO2, MAP3K5, PLAUR, DLG2,
COCH, SNX5, LYPLA2, LDB3, GGA3, LIMK1, TIMELESS, ATP2B3, FOXN1, MAP6D1, AAMP, POU6F1, SCN2A, NT5E, SEMG1, HTR5A, HDAC11, DLGAP2, TOPBP1, LOC441601, CACFD1, SCG2, SMURF1, SLC25A42, LYPLA2P1,
MYOZ3, RITA1, DLG3, GJB4, EDA2R, LMO1, PNPLA2, NR1H3, TUSC2, ACIN1, ZNF221, CDK5R2, UFC1, GMPPA, SLC25A17, LBX1, SLC16A1, CCT5, KIF17, GLUD2, SAFB2, NUP160, SIRT6, UBQLN3, RIN1,
SLC26A1, SLC17A5, JMJD6, LINC01565, RRAS2, PRRG2, LIM2, LHX2, LONRF3, IRGC, ABCF2, CWH43, PCLO, RASGRF1, PRO2964, PSG4, EXPH5, RAB3D, GNL3LP1, ANGPTL8, RPS13, ALDH5A1, CAMSAP2, HGF, CRKL,
RPL7A, FGF23, ATP6V1F, VPS45, ARID4B, PSG1, SFXN3, SLC35F6, NDUFA9, NEK3, SEPTIN4, CHD5, ZBTB7B, KLK15, NDUFB2, RORC, NOL12, TRMO, CDK12, CCDC15, MAU2, FBXW2, KCNN2, GML, EEF2,
OR7E24, NTSR1, ADIPOR1, RESF1, BLCAP, HLF, SLC67A1-AS, NECTIN3, NDUFA8, LFNG, KRT9, RPS4X, CHN2, BSN, KRT81, KCNQ1DN, EEF1A2, ART1, MYO9B, CDK13, COX10, SRSF10, MMP25, TOR1B, NDUFS6,
SEMA6D, DENND2A, CIITA, UCP3, TRPC4, DNAJC22, RNASEH2A, CTNS, OTUD7B, TEP1, PHLDA2, PCDHGA10, EMC6, MOS, TENT4A, SIRPB1, LTC4S, FBXO38, HBEGF, UBE2J1, PPP2R5A, GADD45G, FBRS, CEACAM21, SLC22A14,
DISC1, PHF2, ADRA1B, MED8, LILRA4, CNTNAP1, ZNF440, CCR4, BET1L, ULBP1, CDK20, ADM2, RAD21, LOC646934, ABCB11, DRD2, SCTR, ASCL3, IGHG1, GAL3ST4, AZGP1, LRRC41, IGSF9B, CAPN1, CROCCP3,
LDHAL6B, MYH15, PAX4, SLC28A2, ASIP, SLC49A3, FAM120C, TBKBP1, OR2B6, EMC3, OSM, MTMR8, PDLIM4, RPL3L, SEMA7A, GRM2, FBXO40, HRH3, GAD2, PACRG, CHML, IL17RA, AMPD1, VRTN, CTDSPL,
PCDH1, GPR3, MT4, TBCC, SPMAP2, FOXM1, HOXD12, HIP1, IL37, RNF186, HMGCS2, UNC119, NPL, IHH, OXT, MAS1, CLCN1, METTL8, ETHE1, CAMK2B, ZC3H11A, SKP2, ARFIP1, KCNIP2, CENPI,
REEP2, MINK1, SAT1, LOC145678, ZPR1P1, RAPGEF2, SMAD4, VGF, SACM1L, SLC16A7, TRIM10, PHF8, MTUS2, SPATA6, GLRA2, NECTIN1, COPS7A, SLC2A1, KRT23, LDAF1, TRMT61B, SCARB2, TPI1, TPR, TAS2R4

Gene set: TAAR8 knockdown 96h HCC515
